DPF1
Homo sapiens, Harmonizome dataset LINCS L1000 CMAP CRISPR Knockout Consensus Signatures

D4, zinc and double PHD fingers family 1.  (NCBI Entrez Gene Database, 8193)

Link: https://ncbi.nlm.nih.gov/gene/8193
Set type: gene perturbation
Association: gene-gene associations by differential expression of gene A following perturbation of gene B
Measurement: gene expression by L1000 assay

Increased expression (250):
SLC38A1, TSPAN13, KRT19, TMT1A, GPX3, EIF5A, SSBP2, ARHGAP29, ADIRF, MGLL, G0S2, PLAAT3, EEF1A2, KRT7, KRT18, HSPB8, PROM1, FABP4, LMO2, COL14A1, ADO, PTGIS, STXBP2, ELK3, CFH,
DNAJA3, CHRDL1, BLNK, ZFPM2, NPY1R, CDKN1C, PXDN, GULP1, NEAT1, CLU, SLCO4A1, TACSTD2, TBC1D9, ASPN, RNF167, SORL1, DCN, DHRS2, INSR, PHACTR2, CASP2, TMSB15A, MT1M, TFPI, GPNMB,
TGM2, DSE, EIF5, PRDX2, EHHADH, CHST15, LIMCH1, DUSP5, LY6E, MFAP4, MIR22HG, FIS1, RARRES2, PTGER3, PRKCZ, MN1, CDV3, HSD17B2, IDH2, LAMA2, ADCY9, MFAP5, SPINT1, CYBA, NNMT,
CRP, SDC2, ADAMTS1, PLXNB2, TIMP1, CRISPLD2, BST2, HHEX, IGF1, EIF4G1, VAMP8, SOWAHC, HECA, AMOTL2, FADS3, POLR2D, ITIH5, BICC1, PPARG, ACADVL, PAFAH1B1, CRIP2, FILIP1L, PPL, CSRP2,
ST6GAL1, NXN, FHL1, NMU, CBX6, PPP1R1A, IL6, KAZN, TMEM45A, AKAP12, GSTM3, DPT, DDX3X, CLDN1, RAB8A, CYB5R2, PLIN2, MYO5C, EFHD1, AMIGO2, MAT2A, CUX1, CYRIA, KRT23, MMP2,
BRD4, PNN, TSC22D2, MT1E, EMP2, SERPINA5, RYBP, INPP5A, UCP2, LAMP5, MGP, CAV1, ABCA8, BEX4, ACTN4, PDZD2, SERPING1, ACKR3, NPTX2, SHMT1, OSR2, ALB, MCM2, PLAAT1, NUDT9,
THBS2, SLC20A1, RAP1GAP2, LUM, RHOD, ZCCHC24, FBLN2, PRKCB, HGF, ALDH2, RTN2, TMEM243, C1R, FLRT3, CCND1, MAF, RFC5, LOC105375355, SDC4, WASHC5, WTAP, SNAP23, MEOX1, GNAS, ACAA1,
ITPR3, GREM1, AZGP1, ATG2A, CPE, EPHA3, ADGRG6, ERG, CLEC3B, MICB, LCP1, DUSP4, SYNE3, RNF130, SLC30A1, MCM7, TNS1, CD40, PDE10A, SLC24A3, ACD, AP2M1, DOCK4, SLC38A2, CPT1A,
WBP1L, KIAA0040, SLC43A3, PTP4A3, GNG11, FASN, ELF4, E2F3, RUVBL1, C7, WSB1, ANKS1A, PLXNC1, USP22, EGR2, ZHX2, IRS1, TFRC, CAV2, GATM, CALCA, ZNF12, MGAT4B, LAMB1, GOLGA8A,
SLIT2, HK2, ID1, FRY, PDGFRL, KANK2, PRKAR2B, EDRF1, GPRC5A, SCGB2A2, BGN, PCDH17, LAMA5, ARG2, MAN2A1, DEFB1, ABHD3, TFPI2, ADIPOR2, ANGPTL2, NKTR, BMP2, PCMTD2, LYPD1, PRSS3

Decreased expression (250):
FCGBP ALOX5AP WDR7 KRT5 COG7 MMP12 CSTA LTF KRT14 LSM5 RPS4Y1 PRTN3 MARCKS SLC16A1 PRG2 TUBB2A PRKCA TARBP1 BCL2A1 KRT15 EIF1AY CA12 KRT6A ADM HSPB1
TCN1 IKBKE NME4 TIMM22 SERPINB2 TYRP1 SRC CST7 IGFBP2 COCH PITX3 ENO2 CREB3L1 RELB RPL36 PLGRKT PRPF4 CLDN8 OLFM4 EAF2 SLC4A4 PRSS21 TMEM14A MEN1 COL6A3
CD3D KIFAP3 MED22 CTSG PRAME AQP3 JAG1 SPRED2 ABCG2 FBXO11 FABP5 TYR PSMD10 PIGR CA9 SLC2A5 SLC47A1 AOC1 NEFH DUSP2 DLEU1 NOX1 RALB VSNL1 MAP2K6
CPA3 HLA-F-AS1 DIPK1A NME1 NVL CLCA1 CD177 UCHL1 RPS5 NDUFB1 FAM162A MBOAT2 DYRK4 RGS10 LGR5 TRIM29 CD1A KCNN4 PLP1 PTPN7 ADH5 CD48 C1orf54 CDH1 KDM5D
TMEM158 CD59 RGS20 MME ATP5PD LYRM4 CALML4 TMEM38B AGTR1 CA14 TRIB2 CD69 MMP9 TARP GPA33 FGFBP1 LAIR2 SPINK4 KRT1 CAPN3 WFDC1 PTHLH ITK GPX2 KRT6B
BPHL KBTBD11 RNASE2 GRIA2 MUC5B TUBB2B MLANA GTF2H5 ATP6V0E2 HAUS4 SDHAF3 MRPL44 DKK1 BBOX1 DMD SERPINB5 CALML3 SOCS6 SIDT1 DENND2B GABRP RNGTT TRAF1 USH1C CDH17
ZIC1 VIL1 HBD NEDD9 MTARC1 PHACTR1 RGS1 CLNS1A HSD11B2 BTNL8 RGCC NES CASC3 KCNMB1 AHNAK2 CEMIP PCOLCE2 ACTA2 KCNJ2 TRMT2B MSRB2 COX7A2 ADGRE1 KAT7 AZU1
TANK ANXA1 TXN FMO4 PGAP3 TMEM14B ACP6 MEAF6 CD1B EPHA4 SUMO3 ALDH5A1 GPER1 GFI1 KRT13 BCL11B NXPE4 ADPRM MS4A3 EML4 BASP1 USP9Y HSPA5 CCN3 NSG1
LGALS2 RBM34 RNASE3 POPDC3 DPH5 MORF4L2 GSTO1 CDH3 RPS17 CYP7A1 ROBO1 COX7B SLC44A4 PMP2 NDUFAB1 SLC16A4 CCR7 NEFM MMP8 SLC4A1 S100B TRAT1 RAPGEFL1 AKT3 CETN2
BEX3 CRYBG1 NHEJ1 SCN3A GPN1 FLOT1 ACP3 SKP1 FOXA2 LAPTM4B COL1A2 UXT SV2A SLC17A4 PIR SPP1 ATP5F1C CEACAM1 TNFSF10 MRPL19 RCAN1 FABP7 LRRN3 RPA2 TTC3
